BRD-K37262603
Homo sapiens, Harmonizome dataset LINCS L1000 CMAP Chemical Perturbation Consensus Signatures

Set type: small molecule perturbation
Association: gene-small molecule associations by differential expression of gene following small molecule perturbation
Measurement: gene expression by L1000 assay

Increased expression (325):
SLC5A6, RASA3, USP7, NPAS3, RHOA, SSH1, LRP6, H2AZ2, ZNF175, FAIM, PTPRG, PPIA, SRGN, DXO, ICAM3, FBXW2, MAN2C1, ANTKMT, BMPR2, PPFIBP1, GPR37L1, PER3, TTYH1, BCAT1, KCNJ14,
CARMIL1, RPL18, RPS15, RPS19, LNPEP, COPG1, BCL2A1, CSNK1G1, MAP1B, MT2A, CETN1, COPS8, ERCC1, RPS4X, RPLP1, LPAR3, RPL37A, EIF2B2, CUL9, SLC12A8, ITPRID2, SPIDR, MAGEH1, NUAK1, CLDN8,
POLQ, ENOSF1, SLC26A4, NOTCH1, LTBP2, FERRY3, GBX2, RBMS3, LITAF, PLAU, PCNX4, EIF2B4, KISS1, METTL17, MMP12, UBE3B, VPS52, CRELD1, USP24, DCBLD2, RPS18, RPL30, ERCC4, RAD52, GRAP2,
SUPT7L, PILRB, RAD9A, MRPL33, PHKG2, GPR85, CEBPD, IGSF9B, CCT8L2, BMAL2, RGS20, UBA7, DENND2B, IDE, ZNF276, ITGAM, GRAMD2B, PSMD9, SPTAN1, RHBDF1, CHI3L2, FGF1, CHM, FBXW11, IKBKB,
ACTR8, FRS2, SPRING1, DENND1A, NVL, CRYBA2, ZNF460, NR2F1, PNPLA3, PTPN21, TBC1D22B, RPS11, MINDY1, RAB27B, CLPB, ADGRG1, RPS13, SLIT2, C2CD2, CPA4, SLC28A3, TCIRG1, ATXN2L, TPT1, RPL12,
GALR1, CTSZ, GUCA1B, POLL, SLC25A3, PRRG1, KCTD12, IFNAR1, DST, RASA1, HMHB1, MDN1, ADAM8, EXD2, ITGB7, BCAP29, CCL27, SOX10, CNBP, MALT1, PRKCA, SMURF2, PTPN22, SCP2, PPIL6,
UBE2J1, SPOCK1, TRPC2, CYP19A1, PRKCH, ZNF580, COLQ, LINC00939, CYLC2, MIA, B3GALT5, JRKL, ZBTB18, GPR68, MTRF1, ONECUT1, LBX1, RPS24, TRIM8, PALB2, NOS3, SQOR, COL1A1, RPL9, SERPINB7,
SOX5, HLCS, CD7, IPO8, USP53, NUP153, PI3, LOXL2, LHX3, KCNJ6, NTM, LRRC1, SVIL, MATN2, MKLN1, KIF1A, IKZF5, TAF1B, SSTR4, LY6G5C, PTCD2, AP1G2, SLCO1C1, NFATC2IP, CEACAM7,
RBM19, KRT3, RMDN3, SAE1, NR2F2, PPP3CC, GLE1, STX16, ATG4A, LRRC8D, RNASE2, TBC1D17, SPTBN5, L1CAM, NECAP1, GNG3, PPT2, DNAJC4, PACS1, MAP3K2, SERPINB4, PHF1, PHF11, FAT2, PNKP,
CPNE6, SLPI, LIPF, IMPG2, RPL17, PRELP, ARHGEF10, SPATA6L, TRIP11, CASP7, ARHGEF3, ALOX15B, MED9, NUP155, PTPN14, MR1, PRDM16, ANGPTL7, ATP4B, HRK, CD2AP, TMEM160, OR2H2, INSL5, FUT9,
ITGA10, GSN, TMEM9B, RACK1, TMEM214, OLFML2A, RPL28, TCF7L2, PTPN11, CNKSR1, DOCK1, MRPS18A, CADM3, PTGES, FLCN, SMG8, RPL31, HERC2, TRAPPC6A, ATP7A, SERPINB8, S100B, GCG, SRRM2, SOS2,
CHFR, RCBTB2, SUV39H2, APPBP2, PBX2P1, RRAS, MYH1, TOX4, PARP3, RING1, SPCS1, ITGB3, ATXN2, CHRNG, LINS1, SPRY1, DLST, TENT5C, MMP13, COL5A1, FRMD4A, TBC1D2, STXBP1, CAPN5, PLP1,
LDOC1, WDR6, ROCK2, CFLAR, UBASH3A, HEATR1, MYH7B, ST20, ZNF785, RFNG, LUC7L, MATN4, ETV3, INTS9, GATC, CDC50A, MMP16, PER2, PKDREJ, ZNF318, CRHR2, EYA3, IGF2-AS, KRT33A, ZC3H14

Decreased expression (340):
PSMD4, TCTN1, ADAM30, GRM6, SLC27A2, DRD2, CHRNE, NDUFAF5, CPB1, KRT84, RFC2, NR1H4, TBP, TUBA3D, TUBB6, RNF130, IKZF1, THNSL2, GSTA3, INSRR, COLEC11, CCDC30, SUV39H1, UBA2, WASF3,
YIF1B, RCVRN, EZH2, PSMB4, FURIN, PSMB1, SCN2B, SLC25A6, CXCL9, KXD1, PDCD6, COLGALT1, DSTYK, DRC9, POU3F1, ITGB1, BCL7B, KCNC3, SF3B4, GLB1L2, RYR1, DCAF7, DDX18, CD209, PAX5,
AGL, FAM20B, CUBN, GNB1, NPHP1, MCF2, CHRNB3, SLC3A1, UBE2G2, GLB1L, IGSF3, ASCL3, PRR13, KRTAP4-7, CTNNBIP1, DIAPH1, CBX3, SLC7A9, ADH6, GPR153, ZNF783, TMC7, DCUN1D4, CXCL10, ALDH1B1,
MTTP, GALNT14, THG1L, NDNF, PLEKHO1, ETNK2, SOWAHC, ARVCF, MPL, NEMP1, APOM, RGSL1, TMSB15A, PFKFB4, SHBG, SLC36A1, ALG12, SSTR2, TSPAN13, SSX3, SH3BP1, LACTB2, SDHAP1, POLR3C, CCNJ,
B4GALNT1, SLC17A3, ALKBH4, RBBP8, TRIP13, PCSK6, BATF3, HS3ST3A1, ZNF250, TTPA, PSMD12, CARTPT, CX3CL1, RBM3, EPCAM, NAE1, MAP3K1, PPM1F, LRP2, SERPINI1, DFFB, FGF23, EPHB2, SDHAF1, DHTKD1,
PTDSS1, CHN2, KCNE4, STMN1, FOXN3-AS2, ELK1, KCNK3, ITGAE, ANP32E, ADM2, CD40LG, SERPINA6, PHC2, ZBED4, LRRC14, PDE4A, TCFL5, BACH2, JAKMIP2, RASSF2, LTK, MARK1, SDF2, CRYZ, TAT,
QKI, FOXA1, FASLG, CYP3A7, KDM4B, POR, SSR2, CACNA1D, GRAP, LY6E, CIAO2B, IL17RB, DNAL4, TSKU, AURKB, KRTAP5-9, GPX4, UPF2, LSM8, FAM32A, CYP2B6, TP53I11, HLA-F-AS1, TPPP, CPQ,
NTS, GALR3, MTSS1, SMO, BHMT2, TGS1, CROCCP3, ATP6V1E1, EIF3D, POLR1E, TMEM147, FUT6, HDAC9, PRDX4, PCTP, TBKBP1, ZMYM2, HOXB9, VWA1, EVA1B, CCR5, KIF16B, ALOX15, TMEM165, SINHCAF,
PARP1, CYP3A43, PRRX2, NPEPL1, FAT4, GOLGA6A, SLC17A1, CSF2, GALNT11, TIMM23, HPD, FGFR2, ELSPBP1, MTF2, PELI2, ACSM5, CCL17, HNF4G, POLR2F, PEPD, GRM4, SAYSD1, INHBC, MRM2, ZNF710,
KMO, KARS1, GDF2, MYH10, SLC12A7, SERPINF2, NBN, PDZK1, MMP27, GSTT2, MYG1, CACNA1B, AMHR2, ARID5A, NUDT1, GFOD2, TIMP1, MTERF3, MCM5, CD83, SLC7A8, TK1, ENPEP, ACVR1B, SOCS1,
EFR3A, FHL3, GARRE1, CD34, GLCE, TBXA2R, HS3ST3B1, RMDN1, MN1, TYMP, CLDN6, RAPGEF5, EPRS1, SAP18, UTP11, ARHGEF6, TAS2R16, IL36A, SLC7A10, SLC6A3, OR2J3, NPR1, EN2, ANAPC15, ZNF302,
MARCKSL1, GABARAPL1, WAS, RGS6, CDKN2C, GNPDA1, CTNNBL1, PADI3, TRH, CD68, BCOR, ALDH8A1, MKNK1, UBOX5, MTMR8, DPYSL4, DPYS, FGF13, TMEM208, CDIP1, PIPOX, CCDC47, CNPPD1, ADRM1, PKIG,
HDAC3, CLOCK, SLC5A5, CNTLN, SPIN2A, CDO1, MAP2K4, ITK, IFT88, UPF3B, ZNF117, MS4A5, TYW2, NFE2, CANT1, IL3, SMUG1, PDYN, APBB1, MOK, TMCC1, TRAF2, KCNJ8, CHRD, EZR,
SHMT1, CYP2A6, SYF2, EMILIN1, G3BP2, PYGL, GSK3A, PBLD, POU5F1B, TRIM58, NME6, GRHPR, NQO2, PMM1, TGM3
